Organism: Homo sapiens
Source: Harmonizome dataset Carcinogenome Chemical Perturbation Carcinogenicity Signatures
Set type: small molecule perturbation
Association: gene-small molecule perturbation associations by differential expression of gene following small molecule perturbation
Measurement: gene expression by L1000 assay

Increased expression (479):
MTHFD2, GFPT1, WIF1, GLRX, NUCB2, AARS1, PYCR1, CHMP4B, AGR2, DDX10, CNRIP1, TXNRD1, SLC35B1, ARHGEF2, PCK2, CCNA1, LOC128125814, CTSL, SLC1A4, PSAT1, SLC7A11, CXCL2, POLD4, NANOS3, FYN,
CHIC2, HMOX1, UFM1, GARS1, ST3GAL5, IGF2BP2, PHGDH, HLA-DMA, VSIG2, MOK, ATF4, WFS1, TBPL1, IBTK, LOXL1, CARS1, CEBPG, YARS1, FOS, TRIB3, SLC3A2, MANF, SHMT2, GRB10, EIF4EBP1,
DNAJB9, KLHL21, PTGS2, CCS, CASK, HERPUD1, RPN1, MSRA, PTPRG, SARS1, DNAJC10, CCP110, FHL2, HYOU1, HSPA5, XPOT, KCTD5, SLC33A1, GMPPA, EDEM1, EPRS1, TES, ECH1, ARCN1, CNPY3,
P4HA2, MARS1, SCFD1, NLRP4, LARP6, CHAC1, TARS1, GOLT1A, COPB1, FKBP14, SLC1A5, SLC50A1, IFT88, CCDC92, STX1A, ARF4, HBB, ATF6, FNDC4, UGDH, AZIN2, TMED10, ASNS, ARFGAP3, NPC1,
DRAP1, STT3A, SERP1, DHRS4, PPCS, STAMBP, STC2, SSR1, CANT1, TM9SF2, ZPR1, CALU, GORASP2, RAP1GAP, GOLT1B, RALA, SIL1, SCCPDH, UAP1, ABHD4, SLC31A1, CDK2AP2, WIPI1, CD55, NARS1,
ITCH, OPLAH, TMEM39A, SSR3, H1-0, NPY5R, OLFML3, RBKS, DYNLT3, P3H1, TXNDC15, RMDN1, EGR1, OARD1, LYPLA1-TCEA1, DENND2D, CSGALNACT2, ZCCHC8, ARMCX3, HSPA13, SQSTM1, ODR4, INHBE, WDR13, DNAJC1,
GALE, AXIN1, SMARCAL1, TM9SF3, COG5, IL1A, USO1, PGM3, LRP10, CNDP2, FICD, SIAH2, SLC35A3, AGTPBP1, HSP90B1, HBA1, MID1IP1, UNC5B, DYRK3, COL5A2, ATRAID, HBEGF, TERF2IP, CLIC4, YIF1A,
ZMYM2, PDIA4, OS9, ACSS3, BCL2L2, SEC61B, PMAIP1, PCCB, NGLY1, ATP2B1, DNAJC12, KIZ, DNAJB2, ATXN2, COPG1, TTC17, MKLN1, IER3, ZFAND1, HAX1, MYDGF, RPN2, TRIP12, DNAJC3, PTS,
HMGCL, LIN7A, RAB11FIP2, NRBF2, TJP1, DGKD, RHOF, AMZ2, IFRD1, KLHDC2, NGRN, RNF220, NIT1, ACVR1, PLAUR, SPTAN1, MEAF6, STN1, GTPBP2, IGFBP2, ITGAV, NNMT, HDAC4, SMIM10L1, LMO4,
MAP1B, TMEM258, PDIA6, RIOK3, USP11, MMP24-AS1-EDEM2, MAP1LC3B, NFKBIB, SUCO, SLC35A1, NUPR1, IARS1, AGA, PIPOX, ERP29, BLVRB, SEC24A, PIGP, KDELR3, SEC31A, RELB, HADHB, TWF2, APLNR, TTC4,
IRS1, MAGED2, PRSS23, TSG101, CADM1, SIK3, UFL1, CALCOCO2, ETNPPL, TXNDC5, WARS1, TAGLN, NPIPB5, NPY1R, PREPL, LOC124907782, SEC61A1, WDR19, INTS3, PTX3, PIGK, CAMTA2, ATIC, IQCB1, GOLGA3,
ATXN1, TMEM59, NDEL1, AOX1, CDPF1, SLC30A1, TNFRSF12A, S100P, GNG5, STXBP1, OSGIN1, MAP2K1, ZNF516, ERCC1, RASAL2, MAP4K4, MEX3C, TGIF1, CCDC90B, PDIA5, STUM, G0S2, ARMCX6, BABAM2, UPP1,
HDLBP, ALAS1, VRK2, DECR1, PPP1R11, P4HB, LIF, STEAP1, PPIC, CYP20A1, MSLN, SMURF2, BRAF, CDC73, LOC114841035, PHF20L1, COX7A2L, DDX42, TSC22D1, EFL1, KLHL12, PKP1, NFE2L1, PPP3CA, NUP58,
DNAAF11, PIGV, CTBS, NAT9, LOC102724560, ANO1, NANS, METRN, SARAF, SEMA3B, MICU2, FUT8, OGDHL, CST4, RCN3, PLD3, EGR3, PKIG, SYNE3, F7, HECTD4, CRELD1, KCMF1, GCNT1, TRIM8,
LAMC2, GFUS, DDR2, TRIB1, SPRY4, ITM2C, CST2, FNDC3A, RAB3GAP1, SLC67A1, CTSW, VPS11, EMILIN1, TMBIM1, IL1RAPL1, SCAF8, TMEM185B, CLTC, STX18, CHPF, ABCB6, MED8, LAD1, ICAM2, CDK8,
WBP4, SEL1L, CRISPLD2, CST3, NTM, SEC24D, GCC2, LOC124907090, PECR, MTO1, ARHGAP5, ECD, ANXA5, RABGGTA, PLEKHB1, RCOR3, CCDC59, SPG11, ATF3, PYROXD1, ISLR, ABCG1, PRAF2, CDCP1, CD99,
UNC50, TESC, OSBP, CDC37L1, CTAGE8, DRC9, TBL1X, GALK2, FOXO4, CORO1C, CANX, MARCHF3, ACOT9, ATP6AP2, YIPF2, MXRA5, RAP1GAP2, CIRBP, FES, CUL7, DET1, THY1, NBAS, RIOX2, ATG13,
MAGED1, AP1G1, GFPT2, EPHA2, MTARC2, BBOF1, MAFF, MTIF2, CXCL3, SNX6, RPS6KA2, ORMDL2, IFT20, RWDD2A, CFP, MTMR6, TFF1, CCPG1, JMJD1C, PPIB, RBM7, KRR1, TFF2, SH2D2A, TFF3,
ZDHHC14, TRIP4, CKAP4, CLDND1, RBCK1, ALDH2, MYH9, PGAP6, IDUA, SLC19A2, THADA, METTL1, AKR1B10, PPARG, COLGALT2, RABAC1, CREB5, NPDC1, IRF7, RCN1, DLGAP3, SSR4, EIF1, SEC22B, SKIC2,
CDK5RAP3, SUPT3H, PALLD, CDK17

Decreased expression (534):
S100A8, STMN1, PCNA, OAT, PLK1, POLE2, DCK, CDC45, MYBL2, HMG20B, HOXA5, SMNDC1, SGK1, TMEM109, ASF1B, GINS2, MCM7, MCM10, PSRC1, MCM6, GINS3, CHAF1A, UBE2C, TKT, CDK2,
HSPB1, FEN1, KIF20A, MCM3, BIRC5, COX16, CDK1, KIF11, MCM5, NASP, TK1, C1QBP, CCNA2, RRM1, POLD1, SNRPA, CRYZ, BRCA1, S100A4, FABP5, PRR15L, MCM4, TRAP1, DHFR, SLC25A10,
CCNB1, CD44, CDC20, RAD54L, CRK, CDT1, RFC3, ZDHHC6, GINS1, CCNF, CBR3, PMM2, CD320, CHAF1B, CENPM, ZWINT, YME1L1, MCMBP, BID, WDR76, POLE3, GEMIN4, NUP85, HSPA14, SESN1,
LAPTM4B, AURKB, BAG3, ERCC6L, AKT1, BZW2, ANGPTL7, DNMT1, PRPF31, PCLAF, SUV39H1, DTL, HACD3, CCNB2, MT1X, NUSAP1, TRAIP, KIF22, JAG2, ACYP1, GMNN, UBR7, CPNE3, E2F1, PSMA2,
NOTCH1, TLCD3A, TSPAN6, HSD17B11, HELLS, PSMB10, ELOVL6, CROT, PRRG4, YJU2, BUB1B, KIF18B, PAFAH1B3, XPO7, MSH2, FMNL3, ARID4B, ADRB2, SMC4, EMP2, MAD2L1, PRPF4, ELAC2, OIP5, SRSF2,
ANKRD10, GJD3, LMNB1, DCAF15, CCNE2, MRM3, DNM1, BACE2, FBL, UBAC1, HADH, EFNA4, DSN1, ALDOC, KIF14, TMEM255A, POLA2, THOP1, CENPX, PDSS1, SNRPB, TRIP13, KIF15, MAB21L1, POLR1A,
DTX2, CASP8AP2, KCNA3, IDH3B, PGAM4, NSMCE4A, RFC2, TYRP1, FHL5, RANGAP1, GNB1L, GPS1, PALB2, PAXIP1, DNA2, DSCC1, SLC5A6, KLHDC3, ARHGAP11A, PA2G4, TIMM50, TFDP1, NUP62, SYNE2, TROAP,
GTSE1, PYDC1, PVALB, TOPBP1, KRT13, PIMREG, IVL, SYNJ2BP, MT2A, TMPO, SRRT, ZNF813, MYBBP1A, SIVA1, KIF18A, CDCA8, TOP2A, XRCC3, SNRPA1, XRCC6, WNT7B, DCTPP1, FOXM1, PLEKHJ1, TRIM22,
EXO1, CDKN1B, CAND2, NUP93, MIS18A, CA9, BARD1, TTF1, TMEM160, ADAMDEC1, LRIG1, TUBA3C, TEDC2, ARHGAP8, DUOX1, QSER1, SOCS5, SLC25A12, SPC25, SNRNP25, DUT, CBX3, PRKCD, PARPBP, DDX11,
ATAD5, CHEK1, CAV2, TUBGCP4, LSM7, QRSL1, NAP1L4, INCENP, CLCA2, POLE, UNG, FANCG, NUP205, METTL16, WRAP53, NELFCD, TMEM51, HNRNPA2B1, TRIM21, NT5DC2, CSTF2, MTA2, NCAPH, NYNRIN, ZNF324B,
SHPK, PFKM, RFC5, CENPB, TUBA4A, POU2F1, MKI67, ARHGAP15, AMDHD2, HNRNPR, NDUFB6, RBL1, CCDC25, CHURC1-FNTB, KDM1A, DCT, NEK2, FASTKD4, POLR2H, GYS1, PBK, MAGI1, MLANA, SNRPD3, SLC26A6,
DEAF1, HNRNPM, CCND3, PRR7, FIRRM, PBX3, GPD1L, RPA3, CADM4, LPL, DNAJA1, HMCES, RFWD3, CAV1, CYP4B1, TIMELESS, CLNS1A, SNX7, FAM32A, TWNK, CCN3, PADI3, DTYMK, CDC25A, GNAL,
HROB, PRMT7, ATAD2, CASP1, AHSA1, HACL2, HIP1, SF3A3, PRCC, MRTO4, MTA1, CENPI, PGRMC1, PGP, SRSF3, PSME3, ARMC7, JPT2, PHTF2, PLCB3, HNRNPF, AIRE, BTBD2, CD81, MORC3,
CLN3, AURKA, WDR62, TUBA1B, PPIH, PMPCA, VBP1, CWF19L1, TCOF1, NEIL3, HPS6, NUDT1, ALDH7A1, DEPDC1, CORO1A, SNRPD2, UBAP2L, RRP1B, CBX1, ARHGAP22, HAT1, DDX39A, BCKDK, CNOT3, SMIM8,
SEPHS1, MYOZ3, UQCR10, NCAPG2, CLN6, FAT2, UNC119, H1-10, VAV3, NCAPD3, AGGF1, DEF8, FANCI, MSH6, RMI1, TCERG1, PRODH, CDC25C, BORCS8, CKMT2, TUBB, PRPF8, TTK, CISD1, SLC25A28,
SPINK5, SUZ12, CUL1, HAUS7, SLC25A1, TUBA3E, TRMT2A, IPO9, RAD51, MAP3K11, RNF38, ITGB3BP, MRPS2, ADISSP, INTS9, TRIP6, POLK, ABHD17A, MAB21L4, KIF4A, FGFR3, PHACTR1, EPB41L2, SNRPE, GJA8,
ARHGDIB, DNM2, ASPM, CENPC, CDKN2AIP, RABL6, PGAM2, SEMA3C, DEFA3, ADI1, KIFC1, ATF5, HSPA8, U2AF2, METTL2A, DHX8, PLN, BRCC3, NUP160, TYMS, CEP131, PARD3, IKZF4, CCDC86, TMEM14A,
HMGB2, ALKBH4, MRPL12, DNAJC9, GFOD2, DNASE1, DNTTIP2, MRPL11, MDC1, NCAPD2, ASB13, USP2, MAB21L2, PSME3IP1, CINP, PPP2R5D, ABCC4, DHX30, ARHGDIA, WDHD1, LRP3, ZNF219, SLC66A2, PRICKLE3, BICD2,
TCEA2, KRT4, E2F2, PLEKHF2, GOT2, ALG8, HNRNPAB, GNA11, MAPKAPK3, INPP4B, MVP, DLGAP5, TSEN34, NOC2L, THEM6, VRK1, PNLIPRP2, DCAF7, PSMC1, HS3ST1, CACTIN, HIRIP3, TAC4, APBB1IP, ZNF324,
CLDN8, FCER1A, PSMB9, HSPA1A, SMPD4, TNNT3, IPO8, TNK1, RGS1, RACK1, CTCF, HPS5, CRABP2, SPHK2, DHX15, PPP1R8, POLR2E, PATZ1, HNRNPUL1, SCNN1B, ZBTB24, IGSF3, NEMP1, SLC19A1, DHRS11,
PRKX, SLBP, WEE1, CCDC81, SERPINB13, CEP55, TRMT5, PPP2R2D, CHP2, PRKAR2B, NDUFAF7, POLR3K, NAA10, DNAJB1, ENTREP3, HMGN2, SREK1IP1, ILF2, ATP2A1, TPM3, HERC6, PTGER4, VPS26C, GCG, PGAP2,
CD59, ATRIP, AMPD1, TUBB6, KPNB1, MTHFD1, SF3B3, RBM8A, CALM3

Set: CRCGN017_MCF10A.WT.HP_24H:H10
tetracycline 101.47 um perturbation at 24 h in MCF10A.WT.HP (Carcinogenome)
